Organism: Mus musculus (genes given as human orthologs)
Source: Harmonizome dataset RummaGEO Gene Perturbation Signatures
Set type: gene perturbation
Association: gene-gene perturbation associations by differential expression of genes across RNA-seq samples from NCBI GEO
Measurement: gene expression by RNA-seq

Increased expression (593):
SULF1, ARF4, RFTN1, STOX1, CHST1, ODAD3, ASB15, DEDD, FOXN4, SOX2, FAM107A, SGPL1, NR6A1, AGPAT3, CLN8, DACT2, XBP1, HOXB4, TOMM5, SOX11, FAM171A1, APOLD1, AUH, PRKAR1B, CTSB,
ADGRE1, NR2C2, FAM163A, VSX2, SLC27A3, RHOG, SORT1, GPR157, PTP4A3, U2AF1, ACOT11, PKN3, BMP1, B4GALNT1, EFCAB7, GPD1L, CTDSP2, WDFY3, LYPD1, IRAK2, DENND10, MSI1, IFI30, MDFI, PPL,
ONECUT3, NMT2, EPOR, FRMPD1, RUSC1, COMP, NFIX, SMYD5, MSR1, TXNDC5, ZNF827, TDRD3, SLC9A5, CDH3, LRP4, ANKRD23, ZBTB43, GCGR, KLHL22, PKD2L1, TUBB, SRMS, ANKRD39, TINAGL1, SHISA6,
MYRIP, ACAA1, CREG2, GOT1, IRF2, ZBTB39, ZNF423, P2RX1, DLGAP5, BCAT2, CHD1, COTL1, SALL4, CRMP1, TP53I11, ACACA, VEZF1, GALNT15, RPS6KA4, SHROOM3, DNASE2, NPR1, CTSZ, SHISA5, CLEC4D,
SPP1, EIF2AK4, TLCD3A, RAB43, SLC12A7, ZNF106, CCDC88B, MNT, VSIR, KNOP1, ADAMTS14, BFSP1, MPV17L2, CLEC7A, GLIPR2, TRAIP, UBE2H, CCNJL, MIPEP, WARS1, IRAG2, PADI4, ETS1, CCDC92B, C19orf84,
CYP26C1, HOXB6, YPEL2, PLXNB1, ATP6V0D2, USP24, CDK5R2, SMIM45, CHGA, INTS3, LARP6, MIEF1, ENPP4, PRSS35, PYURF, GREB1L, CRLF1, ERG, CORO2B, MAT2A, HSPG2, MMP12, HSD17B6, EPG5, XPOT,
CRYAA, TPCN1, CDC25C, PSME2, RRBP1, CALB2, TM7SF3, HIVEP2, DUSP2, MYO18A, STRA6, ICE1, KPNA3, SLC35D1, PRTN3, CLDN4, AFDN, SRC, NRIP1, SYNE3, MLXIPL, GRAP2, NID2, STARD7, TNFRSF25,
SEMA4C, RCOR1, DNAH17, RTN4RL2, PDGFRA, NOXA1, ZCCHC14, PSORS1C2, REC8, SAP25, TM4SF5, NCOA3, NCF1, HECTD1, BRINP2, PRKCH, TLE5, KCTD14, CPLANE2, TLR5, SSTR2, EFCC1, FGF18, SLC7A2, N4BP2,
SKIL, TMEFF1, SMAGP, SPRED2, ARHGEF10L, STON1, HSD3B1, SLC29A4, CEBPE, SCN5A, LAMA3, SSH1, GRIK4, PHF12, CRHR1, GDAP1L1, RGS10, CD53, PLEKHH2, ZMYND15, LGALS3, PTGIS, LAPTM5, PTPRN2, SNX8,
SOHLH1, ETNK2, RBP1, SACK1F, ILF2, DRC11L, TMEM217B, WNT8B, DHCR24, ZMYM3, PRDX5, THEMIS2, PECAM1, EML2, PPP2R5A, HOXB2, RAB11FIP4, ETS2, NAV2, SLC7A9, TMEM191C, CYP26A1, MAB21L3, SLC8B1, SMAD3,
DOCK1, SLC23A2, RAB11FIP5, ACP5, ADCY5, SHMT2, SOWAHB, SMARCC2, MAD1L1, LRBA, PPDPF, GPNMB, ASCL2, KCNT1, FLT1, DCBLD2, TMEM252, QPRT, ANXA9, FCER1G, HOMER3, FEV, TMEM59L, NID1, CFL2,
CD37, CARD14, WDR25, IRF2BPL, LBR, TMEM127, HDC, CRTC3, ZMIZ2, CCDC85C, SRPK1, CBS, BOLA2B, THSD4, GPRC5C, SERTAD4, ROR2, ADAP1, CELSR1, AGBL5, B3GNT7, PDE9A, SPTBN4, UTP15, NSMF,
ATXN2, PRPH, C1QL4, LIMA1, SGSM2, AFF1, JUND, CTNNB1, DOK4, GFRA3, SLC35F2, TMEM51, HOXB1, SEMA4A, CS, YAF2, CHST15, TCIRG1, SHANK2, IQGAP3, FNBP1, MPPED2, HDAC8, SEPTIN11, ANKRD52,
CDC23, ADCK1, FAM20A, SPEN, CHD9, LRRC9, PBX2, ENTPD3, CCNE1, DDAH2, PLAT, CSF2RB, RGL3, EXTL1, MMP9, GPRC5A, GJB1, SH2D2A, CORO1A, TPH1, CD19, CANT1, ZNF148, ATP9A, IRF9,
SFTPC, KIT, CTSS, NXPH3, LASP1, BLVRB, KBTBD11, TGM2, PIK3R6, BPTF, RARB, ACTL7B, RNF220, KNDC1, SLC25A39, ABTB2, CFAP92, GDF10, HOXB13, SIK1, ADGRA2, POU5F1, TMEM132B, TLE6, NOL4L,
FAM117A, PLPPR3, IDO2, KIRREL2, AK5, HOXB8, LARP1B, IQGAP1, LPO, KDM2B, SLC8A1, HTRA1, UTF1, OSBPL5, PDE4C, MMD, RBKS, ARHGAP18, TCP11L2, ARHGAP9, NFYB, CABP7, HOXB5, NME9, MLLT6,
ATP6V1C2, MEDAG, ADD3, CELF1, LTB, DNAH11, ACKR5, LGI3, EPOP, PSMB10, MAPK6, ZDHHC12, TCERG1L, GUCY2C, ZFYVE28, DNASE1L3, PLVAP, CERK, RAPGEF3, USP54, WDR91, ANKRA2, STRA8, LY9, CCDC42,
SLC46A2, KCNG1, BCO1, DHX58, HPCA, RCOR2, CDH23, GNA14, ERAS, WNT7B, POLA1, PLCG2, CFAP99, COL6A5, TBC1D1, C1QA, CYBB, UNC93B1, LIPE, TMOD3, CLIC6, KRT73, ELOVL5, APLP1, MTOR,
FBLIM1, APOA1, PACSIN1, MAP4K4, GLIS2, OSER1, ADGRA3, RETREG3, TAPBP, WNT7A, HR, MAST3, VWA1, SRCIN1, DLEU7, IL12RB1, RAB3A, OAS3, CXCL16, KAZN, MBNL2, COL15A1, LSR, PIP4K2B, TLE2,
CYP11A1, PIM1, SLC4A3, GLG1, CHD5, ALDH6A1, PTF1A, SESN2, WNK1, PLXDC2, LRP1, IGF1, CYP2W1, ITGAX, PIK3CD, VRTN, FFAR2, CAMK2N1, SOX8, ACTBL2, CSF1R, TAMM41, DLX3, GFRA1, CD36,
TRIM6, NECTIN1, DHRS3, ITGB2, OSBPL10, PTAR1, RNF2, PHACTR1, ADRB1, DEF6, AXIN2, HOXB3, MPL, SLX1A, ARHGEF10, CEP164, SLAIN2, TTC24, TLR7, HVCN1, ZNF516, TMEM164, KDM3B, BIK, SLAMF7,
CFAP74, KIF21B, TBX6, MED11, POU3F3, PRRT2, EIF3B, EOMES, SH3D19, ESRRA, CCDC180, NEK2, GPR179, ABHD17B, GADD45G, NXPH4, EZR, VSIG10L, ANKRD28, TBATA, FHOD1, TRIM24, TYROBP, RCSD1, RASSF3,
TMPRSS6, DPPA2, CYP26B1, CDKN2D, TSPAN9, DSC3, LRRC49, FNDC5, CD93, SIPA1, GPX4, SEZ6, USF2, URI1, TLR3, KRT7, RBPMS, NTRK2, PIMREG, FOLR1, PNMA8B, GOLGA7B, SERTAD3, AGFG1, LAMB1,
NFKBID, MRAS, FZD7, ST6GAL1, THBD, NUDT18, ARID1A, HOXB7, NT5DC2, CACNA1G, DTX1, NSD1, WSCD1, IGSF5, AIFM2, PAX7, FADS1, ASB9

Decreased expression (227):
IL1R1, RBM47, ZNF654, MAEL, NEB, BCL2L14, TPP1, CAVIN1, CYP2U1, RET, OPTN, EP300, ARID5B, TCHH, FANK1, MN1, MYPOP, SDC4, SOX3, IGF2BP3, LRRC15, IRF6, NRK, HK2, CREB3L1,
EGR1, COL6A2, BHLHE41, CD55, ADGB, SOS2, ZNF462, ACER2, NRDC, CLDN1, GCNT4, PTGIR, TMEM178B, SCN7A, ENO2, HSF5, AMOT, LGR5, MTNR1B, SERPINH1, ZHX2, NIPBL, SEC63, SLC26A1, IQSEC2,
SERPINB10, JPH4, TMEM132E, ZNF541, SYNE4, SIX1, ZNF467, GPX2, FOXA2, TIPARP, SALL3, GLMP, ATAD2, SLC25A4, KTN1, ERICH3, GHDC, BOC, ZDBF2, CAPS2, DRC9, GALNT3, RGS2, FOXF1, SIRPA,
CEP290, KLF5, DGKK, VGLL4, ADGRV1, PHLDA1, STXBP5L, MTSS1, ALPK1, SLC30A1, BMI1, NEFM, TMC3, ATN1, C1orf226, ITPRID2, CPEB1, FIGN, PYGL, ATP2B4, LDHB, STK31, CTDSP1, BRWD3, CREBRF,
MID2, MAP3K20, SBK1, TMEM232, IGDCC3, TOB1, TUBB2A, FRAS1, PIK3C2B, NES, AFF3, HDAC7, TTN, SDCBP2, ABCA5, NEIL3, CIMAP3, PCP4L1, EBF2, TDRD5, TENT5C, LEMD1, BMAL1, SMARCA2, LRRC17,
PIP4K2A, CHRNA4, NOS1AP, CASS4, CXorf58, FNDC1, EGR2, ADAM33, TPBG, TEX15, AK9, CD2, ROBO1, PPHLN1, CLSTN1, RASSF6, IRS2, TCF7L2, FAM81B, ISL1, ESR2, NHSL2, ARC, PIEZO2, ADGRG1,
TBC1D4, MTCL3, CYFIP2, NIBAN1, SMC1B, GLB1L3, FBXO32, ACTN2, BATF, RSPO2, WIPI1, SSH3, ARFGEF3, CRYBG1, ZCCHC12, NHERF1, ALDH1A2, PLK2, PLEC, TEX26, SLC16A4, TCL1A, SNED1, SLC38A4, CHST10,
FLT3, C10orf90, SIX4, GCNT2, IRF2BP2, WASF3, ELL3, LRATD1, TMEM200C, TMOD2, GPR156, STAT3, DTNA, NCOA7, SHTN1, COL2A1, TNRC6B, AMZ1, FAT1, PLAGL1, SERPINB2, HLX, SGK3, ADAMTS17, C6orf132,
TSPAN8, KLF14, FOSL2, PLA2G7, SYNJ2, SLC5A1, NANOS2, MARVELD2, TNS2, RASL11A, DST, PWWP3B, MAP3K5, JAG1, PCDH12, SLC26A5, KRT24, OTUD6A, BLNK, LHFPL2, DAB1, CACNB1, ANXA7, CAPRIN2, TMEM63A,
CACHD1, RAD21L1

Gene list: GSE173873_2_v_13_stra8_mouse
wt17 dmso replicate wt germ cell culture vs ko21 ra replicate stra8 ko germ cell culture (RummaGEO, )
Study: GSE173873
Link: https://rummageo.com/term-search?q=GSE173873
